# CPC006 NCIH1836 6H-hli 373-10.0

Organism: Homo sapiens
Source: Enrichr library LINCS L1000 Chem Pert
Set type: genes differentially expressed after treatment with a drug or compound
Resource: https://clue.io/

Up-regulated or higher (130):
- ACAA2 (acetyl-CoA acyltransferase 2)
- ADAMTS8 (ADAM metallopeptidase with thrombospondin type 1 motif 8)
- ADSS2 (adenylosuccinate synthase 2)
- AGER (advanced glycosylation end-product specific receptor)
- AGRN (agrin)
- AHCYL2 (adenosylhomocysteinase like 2)
- AK4 (adenylate kinase 4)
- AKIRIN2-AS1
- AKR1A1 (aldo-keto reductase family 1 member A1)
- AKTIP (AKT interacting protein)
- ANGEL2 (angel homolog 2)
- ANGPT2 (angiopoietin 2)
- APOA1 (apolipoprotein A1)
- APOC4 (apolipoprotein C4)
- APOD (apolipoprotein D)
- ARHGAP19 (Rho GTPase activating protein 19)
- ARIH1 (ariadne RBR E3 ubiquitin protein ligase 1)
- ASCC1 (activating signal cointegrator 1 complex subunit 1)
- ASGR2 (asialoglycoprotein receptor 2)
- ATOSB (atos homolog B)
- ATP6V0C (ATPase H+ transporting V0 subunit c)
- ATXN2L (ataxin 2 like)
- BCKDHB (branched chain keto acid dehydrogenase E1 subunit beta)
- BCL6 (BCL6 transcription repressor)
- BRCA2 (BRCA2 DNA repair associated)
- BTG1 (BTG anti-proliferation factor 1)
- C1orf35 (chromosome 1 open reading frame 35)
- CAPN10 (calpain 10)
- CCDC7 (coiled-coil domain containing 7)
- CCL17 (C-C motif chemokine ligand 17)
- CCND2 (cyclin D2)
- CCR1 (C-C motif chemokine receptor 1)
- CDK10 (cyclin dependent kinase 10)
- CEP57 (centrosomal protein 57)
- CFAP68 (cilia and flagella associated protein 68)
- CMAS (cytidine monophosphate N-acetylneuraminic acid synthetase)
- COCH (cochlin)
- COPZ1 (coat protein complex I subunit zeta 1)
- COX7C (cytochrome c oxidase subunit 7C)
- CPA1 (carboxypeptidase A1)
- CTSS (cathepsin S)
- CTSZ (cathepsin Z)
- CYP2R1 (cytochrome P450 family 2 subfamily R member 1)
- CYP51A1 (cytochrome P450 family 51 subfamily A member 1)
- DECR2 (2,4-dienoyl-CoA reductase 2)
- DMWD (DM1 locus, WD repeat containing)
- DPF2 (double PHD fingers 2)
- DPYSL4 (dihydropyrimidinase like 4)
- ECEL1 (endothelin converting enzyme like 1)
- EDA (ectodysplasin A)
- EI24 (EI24 autophagy associated transmembrane protein)
- EN1 (engrailed homeobox 1)
- ERG (ETS transcription factor ERG)
- ETF1 (eukaryotic translation termination factor 1)
- EXT1 (exostosin glycosyltransferase 1)
- FAM53B (family with sequence similarity 53 member B)
- FGFR3 (fibroblast growth factor receptor 3)
- GABRP (gamma-aminobutyric acid type A receptor subunit pi)
- GART (phosphoribosylglycinamide formyltransferase, phosphoribosylglycinamide synthetase, phosphoribosylaminoimidazole synthetase)
- GJD2 (gap junction protein delta 2)
- GOLPH3 (golgi phosphoprotein 3)
- GRK6 (G protein-coupled receptor kinase 6)
- GYG2 (glycogenin 2)
- GZMK (granzyme K)
- HAX1 (HCLS1 associated protein X-1)
- HBB (hemoglobin subunit beta)
- HMGA2 (high mobility group AT-hook 2)
- HNRNPA3 (heterogeneous nuclear ribonucleoprotein A3)
- HUS1 (HUS1 checkpoint clamp component)
- ICAM2 (intercellular adhesion molecule 2)
- IDH3A (isocitrate dehydrogenase (NAD(+)) 3 catalytic subunit alpha)
- IFT81 (intraflagellar transport 81)
- IGFALS (insulin like growth factor binding protein acid labile subunit)
- IL22RA1 (interleukin 22 receptor subunit alpha 1)
- INF2 (inverted formin 2)
- ING1 (inhibitor of growth family member 1)
- ITGB4 (integrin subunit beta 4)
- ITPR1 (inositol 1,4,5-trisphosphate receptor type 1)
- JPT2 (Jupiter microtubule associated homolog 2)
- JUN (Jun proto-oncogene, AP-1 transcription factor subunit)
- KARS1 (lysyl-tRNA synthetase 1)
- KCND3 (potassium voltage-gated channel subfamily D member 3)
- KCNH4 (potassium voltage-gated channel subfamily H member 4)
- KHDRBS3 (KH RNA binding domain containing, signal transduction associated 3)
- KIF22 (kinesin family member 22)
- KLK13 (kallikrein related peptidase 13)
- KRT4 (keratin 4)
- LIMK1 (LIM domain kinase 1)
- MAPRE3 (microtubule associated protein RP/EB family member 3)
- MPP3 (MAGUK p55 scaffold protein 3)
- MTMR7 (myotubularin related protein 7)
- NABP1 (nucleic acid binding protein 1)
- NASP (nuclear autoantigenic sperm protein)
- NEU2 (neuraminidase 2)
- NPHS1 (NPHS1 adhesion molecule, nephrin)
- NPHS2 (NPHS2 stomatin family member, podocin)
- NR3C1 (nuclear receptor subfamily 3 group C member 1)
- NR4A2 (nuclear receptor subfamily 4 group A member 2)
- P2RY14 (purinergic receptor P2Y14)
- P2RY2 (purinergic receptor P2Y2)
- PDE4DIP (phosphodiesterase 4D interacting protein)
- PLCE1 (phospholipase C epsilon 1)
- PPFIBP2 (PPFIB scaffold protein 2)
- PPIA (peptidylprolyl isomerase A)
- PPID (peptidylprolyl isomerase D)
- PRPF18 (pre-mRNA processing factor 18)
- PRPSAP2 (phosphoribosyl pyrophosphate synthetase associated protein 2)
- PRUNE1 (prune exopolyphosphatase 1)
- PTMA (prothymosin alpha)
- PTPN13 (protein tyrosine phosphatase non-receptor type 13)
- PTPRO (protein tyrosine phosphatase receptor type O)
- PWP1 (PWP1 homolog, endonuclein)
- QKI (QKI, KH domain containing RNA binding)
- RADX (RPA1 related single stranded DNA binding protein, X-linked)
- RBCK1 (RANBP2-type and C3HC4-type zinc finger containing 1)
- RETREG2 (reticulophagy regulator family member 2)
- SEC63 (SEC63 protein translocation regulator)
- SHTN1 (shootin 1)
- ST8SIA2 (ST8 alpha-N-acetyl-neuraminide alpha-2,8-sialyltransferase 2)
- TAFAZZIN (tafazzin, phospholipid-lysophospholipid transacylase)
- TAPBPL (TAP binding protein like)
- TBC1D1 (TBC1 domain family member 1)
- TCF12 (transcription factor 12)
- TESK1 (testis associated actin remodelling kinase 1)
- TGFB2 (transforming growth factor beta 2)
- TGM3 (transglutaminase 3)
- TM4SF1 (transmembrane 4 L six family member 1)
- VAMP2 (vesicle associated membrane protein 2)
- XK (X-linked Kx blood group antigen, Kell and VPS13A binding protein)
- ZNF512B (zinc finger protein 512B)

Down-regulated or lower (105):
SSTR3, ISOC1, CCL18, ZKSCAN5, APMAP, HRH4, RAB31, BNIP3L, CPNE6, ARHGAP32, IKBKE, SOX11, EXO5, TP53BP1, SLC25A16, ZNF91, HLA-DRA, ZMYM2, CRK, JADE2, RPL39L, COL4A3, EML3, KNOP1, CDC40,
HLTF, SLC3A2, HEBP1, DNAH6, CCDC33, COG7, CCN2, SPAG7, BABAM2, DNAI2, HLF, ESRRA, JMJD6, CCND3, CRISP3, CCL5, ARIH2, CDKN2A, CPOX, CCDC40, CEP83, ARID5B, PSMD2, CD86, PLEKHM1,
DKC1, COMT, DNASE1L1, GNPDA1, PGAM1, CHRNA5, CHMP6, ZNF862, NNT, ATG9A, ATRN, IGHM, HPRT1, GMFB, ENPP1, MBNL1, SORBS3, DIAPH1, KIF14, ATXN7L1, PLXNA1, ZNF586, CCT8L2, GRB10, CALM1,
PTPN6, CREBL2, RPL18, ELF5, CENPC, EGFR, COPB2, EPHX2, CDK11A, HFE, MMP1, GNA12, AP3S2, FBXW7, OXA1L, DAG1, HEG1, SLC22A1, TMEM230, CDC14B, ENGASE, FCGBP, EED, SLC38A7, ACAT1,
DPY19L2P2, GTF2E2, DMAC2L, CABIN1, FBXO38
